BRD-K57169635_dacomitinib_HEPG2_24_h_0.04_um
Homo sapiens, Harmonizome dataset LINCS L1000 CMAP Signatures of Differentially Expressed Genes for Small Molecules

Set type: small molecule perturbation
Association: gene-small molecule associations by differential expression of gene following small molecule perturbation
Measurement: gene expression by L1000 assay

Increased expression (43):
- 1060P11.3
- AAMDC (adipogenesis associated Mth938 domain containing)
- ABAT (4-aminobutyrate aminotransferase)
- ACSL3 (acyl-CoA synthetase long chain family member 3)
- AGT (angiotensinogen)
- AGTR1 (angiotensin II receptor type 1)
- AKR1C2 (aldo-keto reductase family 1 member C2)
- AKR1C3 (aldo-keto reductase family 1 member C3)
- ALG8 (ALG8 alpha-1,3-glucosyltransferase)
- ANXA1 (annexin A1)
- APPBP2 (amyloid beta precursor protein binding protein 2)
- CCR1 (C-C motif chemokine receptor 1)
- CD93 (CD93 molecule)
- CHN2 (chimerin 2)
- CPVL (carboxypeptidase vitellogenic like)
- CSGALNACT1 (chondroitin sulfate N-acetylgalactosaminyltransferase 1)
- DDX3Y (DEAD-box helicase 3 Y-linked)
- DMTF1 (cyclin D binding myb like transcription factor 1)
- EDNRB (endothelin receptor type B)
- EPB41L3 (erythrocyte membrane protein band 4.1 like 3)
- FUT4 (fucosyltransferase 4)
- GATM (glycine amidinotransferase)
- GSN (gelsolin)
- IFI44L (interferon induced protein 44 like)
- IGKC (immunoglobulin kappa constant)
- KCTD12 (potassium channel tetramerization domain containing 12)
- KLF4 (KLF transcription factor 4)
- MAF (MAF bZIP transcription factor)
- MAFB (MAF bZIP transcription factor B)
- MAPT (microtubule associated protein tau)
- MS4A4A (membrane spanning 4-domains A4A)
- MS4A6A (membrane spanning 4-domains A6A)
- NDUFC2 (NADH:ubiquinone oxidoreductase subunit C2)
- NKX3-1 (NK3 homeobox 1)
- NME4 (NME/NM23 nucleoside diphosphate kinase 4)
- NRCAM (neuronal cell adhesion molecule)
- NREP (neuronal regeneration related protein)
- OAS1 (2'-5'-oligoadenylate synthetase 1)
- P2RY13 (purinergic receptor P2Y13)
- RGS5 (regulator of G protein signaling 5)
- RNFT1 (ring finger protein, transmembrane 1)
- SOX9 (SRY-box transcription factor 9)
- TBX3 (T-box transcription factor 3)

Decreased expression (31):
- CA12 (carbonic anhydrase 12)
- CD59 (CD59 molecule (CD59 blood group))
- CD9 (CD9 molecule)
- CHI3L1 (chitinase 3 like 1)
- CLCA4 (chloride channel accessory 4)
- CLU (clusterin)
- CNIH4 (cornichon family member 4)
- CSTA (cystatin A)
- DLK1 (delta like non-canonical Notch ligand 1)
- DUSP1 (dual specificity phosphatase 1)
- FGFR2 (fibroblast growth factor receptor 2)
- FGFR4 (fibroblast growth factor receptor 4)
- HOPX (HOP homeobox)
- HOXB2 (homeobox B2)
- HOXB6 (homeobox B6)
- IGHM (immunoglobulin heavy constant mu)
- LTBP1 (latent transforming growth factor beta binding protein 1)
- MAOB (monoamine oxidase B)
- MUC5B (mucin 5B, oligomeric mucus/gel-forming)
- NPIPB3 (nuclear pore complex interacting protein family member B3)
- PEG3 (paternally expressed 3)
- POLR1D (RNA polymerase I and III subunit D)
- PSPH (phosphoserine phosphatase)
- PTCH1 (patched 1)
- RBP1 (retinol binding protein 1)
- SCGB2A1 (secretoglobin family 2A member 1)
- SINHCAF (SIN3-HDAC complex associated factor)
- SLC6A8 (solute carrier family 6 member 8)
- STAP1 (signal transducing adaptor family member 1)
- TMEM45A (transmembrane protein 45A)
- WT1 (WT1 transcription factor)
